Organism: Homo sapiens
Source: Harmonizome dataset GEO Signatures of Differentially Expressed Genes for Gene Perturbations
Set type: gene perturbation
Association: gene-gene associations by differential expression of gene A following perturbation of gene B
Measurement: gene expression by microarray

Increased expression (218):
ABCA6 ABHD16B ABT1 ACSF2 AICDA AIM2 ALDH16A1 ANKRD27 ANKRD37 AP1AR APOBEC3B APOM ARMC8 ASB13 ATM ATP11C ATXN10 AVIL AZIN1 BAG2 BFSP2 BRWD1 C1D CACUL1 CAMP
CARD16 CASP1 CASP4 CASP5 CBR4 CCDC85A CCNI CCNL1 CCT2 CD38 CD69 CHD1L CHMP4A CHRD CHST14 COL4A2 COPS3 COQ6 CR2 CRACR2B CREB3L4 CSDC2 CSTA CSTF2T CUL9
CXCL5 CYBB DDX10 DHRS12 DHX58 DNAJC27 DOCK10 DUSP4 DZIP3 EDEM3 EGR1 EIF4E2 ELMOD3 EMILIN3 EMX1 ENO1-AS1 EPRS1 EXOSC6 FAM111A FAM78A FAR1 FCER1G FCF1 FCGRT FEM1C
FHOD3 FYRD1 GBP1 GBP3 GCA GGNBP2 GIMAP2 GNG5 GPATCH8 GTPBP3 H2BC13 H2BC21 H6PD HDLBP HECA HEMGN HGSNAT HIPK1 HIRA HLA-DRB6 HTATSF1 HYCC1 IARS2 ICA1 IFI27L2
IFI6 IFIT2 IFIT5 IGF2R IL10 IL2RG IPO5P1 IPPK ITGAL ITGB1BP2 ITGB7 KIFC2 KIN KLHL26 KRTAP19-1 KYNU LAMB3 LEF1 LIMS3 LINC00467 LMNB1 LOC100507388 LOC101927204 LOC388242 LOC642852
LSM6 MAGOH MAP3K10 MARK2 MASP2 MAT1A MCM9 MED30 MEI1 METTL27 MNAT1 MR1 MRPS35 MS4A7 MTHFS MUC4 NAPSB NARS2 NCR3 NDUFB1 NFU1 NMI NOC4L PACSIN1 PAK2
PALM2AKAP2 PI4K2B PIGU PLAC8 PMAIP1 PNOC POLE3 PPP2CA PRKAR1A PRP4K PRPF39 PRSS2 PUS10 PXN RAB14 RNASEL RNF113B RNF144B RNF19A RRAS2 RRP9 RTP4 RUNX1T1 RUSC2 SAMD9
SAMD9L SAPCD1 SCIMP SCRN1 SDHB SEC23B SEMA4D SERP1 SLAMF7 SLC20A2 SLC43A3 SMC2 SNRPB SNX27 SOX17 SP140 SPRR2E SREK1IP1 STAT1 TBC1D8B TEP1 TGS1 TH TLR3 TMEM128
TMEM8B TOB2 TRAF3IP3 TRIM10 TRIM22 TRIM34 TTC27 UBE4A UHMK1 UTP14C WASF3 WDR4 YIPF4 YTHDF2 YWHAB ZCWPW1 ZNF7 ZNF830

Decreased expression (264):
ACSL1, AGAP7P, AIDA, AKT1S1, ALG6, ALKBH6, ALPG, ANKFY1, ANKRD11, ANKRD33B, ANKRD42, APOLD1, ARF4, ARL17A, ARL2, ARL8B, ASH1L, ATG9A, ATOX1, BAD, BCAT2, BCL3, BDP1, BEND5, BOD1,
BOD1L2, BOLA1, BRMS1L, C2CD4B, CACNA1B, CALHM2, CALM2, CBY1, CCDC50, CCNJ, CCR4, CDC25C, CDC34, CDC42EP3, CDK16, CENPV, CERS5, CFL2, CLDN12, CLIC4, CLIP2, CLTC-IT1, CNIH4, COLGALT1, COPA,
COQ4, CPSF6, CTSZ, DAG1, DCUN1D4, DENND10, DHX29, DKC1, DNAJC14, DNAJC16, DOLK, DPY19L4, DUSP1, DYNC1LI1, DYNC1LI2, ECT2, EEF2K, EFL1, EID2B, EIF3E, EIF4EBP2, ELAVL1, ELOA, ERCC6, ESRRA,
EXO1, FAM89B, FBXO21, FBXO45, FNTB, FOXK2, FYTTD1, GABRA3, GARRE1, GFI1, GFI1B, GLCE, GNA11, GNB2, GOLGA1, GOLGA2, GOLGA4, GOLGA5, GPX1, GRAP, GSTCD, GUSBP11, H2AC19, H2BC17, HAGHL,
HDAC7, HEATR5A, HERC1, HNRNPA1L2, HNRNPUL1, HOMEZ, HPS4, HSP90AA1, ID2, IL27RA, IMPDH1, INPP5A, INPP5F, IPO7, IRF3, IRF7, ITGAV, ITPR3, JKAMP, KIAA0319L, KIAA1191, KIF1C, LDHC, LOC439911, LOC728673,
LRRC1, LTB4R2, MAGI3, MANBAL, MAPKAPK2, MCM4, MDH2, MED31, MEIS3P1, MLXIP, MMD, MORF4L2, MRFAP1, MRFAP1L1, MRPS30, MTCH1, MTMR1, MYBPH, MYO5A, NDST1, NEIL3, NETO2, NFIC, NINJ1, NPM1,
NR2F6, NT5DC2, NUCKS1, OGDH, ORC5, PAFAH1B2, PCYT2, PDLIM4, PEX14, PEX26, PGPEP1, PLA2G12A, PLEKHA8, PLEKHG1, PNMA2, POGZ, PPARA, PPP1R12C, PPP1R2, PRC1, PRDX5, PRKCD, PRMT3, PRORY, PRXL2B,
PSMB5, PTAR1, RAB12, RAB1A, RAB2A, RARG, RASSF4, RBFA, RBMS1, RBSN, RGPD6, RHEB, RPL26, RPL29, RPL32, RPL35A, RPS10P7, RPS2P45, RUBCN, S100A4, SAA4, SACK1D, SAFB2, SC5D, SHMT1,
SHMT2, SLA, SLC17A5, SLC35F5, SLC37A3, SLC49A4, SNRPA, SPAG4, SPNS1, SPRYD4, SRF, SSX2IP, ST6GALNAC4, STX2, TAB2, TAF4, TAS1R1, TBC1D13, TEX2, TGFBR1, TGFBR2, TIMM13, TLCD1, TMEM102, TMEM168,
TMEM239, TMEM41A, TMSB10, TMTC3, TNFRSF12A, TOB1, TRIM29, TRIM8, TRPT1, TSEN34, TSPAN3, TSPYL1, TUBA3D, TUBB4A, TWF1, UBE2O, UBE2Q2, UQCR11, VAMP3, VIM, VPS18, WASL, WIZ, WNT10A, ZBTB8A,
ZC3HC1, ZCRB1, ZDHHC7, ZFYVE21, ZNF205, ZNF394, ZNF473, ZNF479, ZNF576, ZNF770, ZNF771, ZNF775, ZNF843, ZRSR2P1

Gene set: miR-142-3p_OE_GSE28456_470_human_Raji cells (B lymphocytes)
Study: GSE28456
Link: http://www.ncbi.nlm.nih.gov/geo/query/acc.cgi?acc=GSE28456
